Organism: Homo sapiens
Source: Enrichr library RNAseq Automatic GEO Signatures Human
Set type: genes differentially expressed between conditions of a GEO RNA-seq study

Up-regulated or higher (250):
ABCD1, ABCF1, ABTB2, AC008810.1, ACOX1, ADORA2A, ADPRH, AFAP1, AGRN, AK1, AL135745.1, ALOX5, AMT, ANO9, ANXA6, APOBEC3G, APOL3, APOL6, ARHGAP9, ARHGEF25, ARID5A, ARL4C, ARMH3, BATF, BCAS1,
BCL2, BCL2A1, BCL9L, C18orf32, C4B, CACNA1E, CARD6, CASP1, CASP10, CBLN3, CCDC28B, CCDC86, CCL22, CCR7, CD44, CD68, CD70, CD83, CEACAM1, CHD3, CHRNA9, CIMAP1B, CLEC7A, CLIP2, CMPK2,
CSF1R, CTC-479C5.12, CTD-2545M3.6, CXXC1, CYP4B1, CYTH4, DCHS1, DENND1C, DGAT2, DHX37, DPYSL3, DTNB, DTX3, EBI3, ECE1, EFR3B, EHD4, ELF4, ELOA, ESPNL, EVL, EXT1, FAM231D, FAT2, FCRL4,
FCRL5, FDX2, FDXR, FGF18, FHDC1, FLNA, FLOT1, FMNL3, FTH1P5, GBP1, GBP4, GBP5, GDPD5, GLIPR1, GNG2, GRAMD1B, GRIK4, GRK3, GRK5, GRN, HELZ2, HIVEP3, HLA-DOB, HLA-DPB2, HLA-DRB3,
HLA-F, HOMER1, HVCN1, HYAL3, IDS, IFI35, IFI6, IFITM2, IGLL3P, IL21R, IL32, IL4I1, ILDR1, INPP4A, IQSEC1, IRF2, IRF4, IRF9, ITGAL, ITGB2, ITK, IZUMO4, JAK3, JUN, KALRN,
KCNAB3, KIF13B, KLF9, KLRK1, LCP2, LGALS3BP, LGMN, LILRB1, LILRB2, LSAMP, LSS, LTA, LYN, MAFF, MAP3K14, MAP3K8, MARCKS, MCOLN2, MICAL1, MMP14, MPEG1, MPZ, MS4A7, MVP, MYEOV,
MYH9, NABP1, NAPA, NBPF14, NCF2, NCKAP1, NEDD4L, NEIL2, NFKB2, NFKBID, NOL6, NOMO2, NRG4, OAS3, P2RX5, PLAAT4, PLD1, PLSCR1, POR, PPFIBP2, PPP1R15A, PRKD2, PRR5, PTGER4, PTPN6,
RAB29, RAB4B, RAET1K, RARA, RASAL3, RFFL, RGS8, RHOF, RIGI, RNASET2, RND1, RP11-435I10.4, RRP12, RTP4, SACK1G, SCIMP, SEC16B, SEMA7A, SEPTIN4, SERPINA9, SETD1B, SH3PXD2A, SHROOM3, SIK1, SKIC2,
SLFN5, SNN, SNX20, SNX8, SOBP, SOCS3, SPRED1, STAT3, STAT5A, STK17A, STRA6, STX4, SYNPO, TBC1D17, THEMIS2, THNSL1, THTPA, TICAM2, TIMD4, TIPARP, TMC8, TMEM127, TMEM178B, TMEM229B, TMEM63A,
TNFAIP3, TNFRSF14, TNFRSF9, TNFSF15, TP53I11, TRAC, TRAF1, TRAF3, TRAF3IP3, TRIM25, TSPAN15, TSPAN33, TTLL9, TUBG2, UNC119, UNC93B1, UPB1, USF1, VARS1, WDR91, WSB2, XAF1, ZBP1, ZBTB32, ZCCHC2

Down-regulated or lower (250):
ROR1, RETREG1, LRTOMT, GLCCI1, RP11-466H18.1, TOP6BL, KCNMB4, CTD-2116N17.1, RAP1GAP2, NTAQ1, PTPRT, TFDP2, WASF3, HAUS1, CENPN, ZNF726, NMU, C21orf58, TPD52, CCDC28A, TERT, SPNS3, CENPW, MROH2A, HCG27,
C1QTNF3-AMACR, HMGB2, CTH, CHST15, LRRC37A16P, DRC8, CEP70, SGCE, LSM11, GUSBP2, EFCAB11, ZNF423, STXBP6, TRAM2, RASGRF2, CENPI, HMGB1, OLR1, SUSD3, KIF15, NUGGC, GMFG, BRIP1, NAB1, FAIM,
DSTN, BLOC1S5-TXNDC5, BBS4, BEST3, NUF2, RNASE4, MAP1A, EIF4EBP1, TSTD1, SLC30A4, PLEKHM1, HRH3, CDIN1, KLF15, ARG2, ZNF141, MTURN, VNN2, HBB, DERA, FBXO43, PPARG, MBOAT2, THRSP, OSTC,
DEPDC1B, ANLN, SYCE2, ENAM, NPIPB6, CARMIL1, MOB1B, ZNF85, FITM2, MGAT3, SH2D1A, ZNF184, PCBD2, ARHGEF39, DRC10, ZRANB3, DOC2GP, ZBED11, SLC7A11, SRRD, NEK2, DSCC1, RAG2, PTPRVP, TMEM14C,
RPL17-C18orf32, PRIMPOL, CCDC191, POC1B-GALNT4, SYBU, PCLAF, SLC4A10, PRKAR2B, DPYD, SOX5, RMI1, ADHFE1, CTC-435M10.3, DEPDC1, APBB1, IGLL1, ARHGEF10L, PRIM1, RAD51C, RAB3B, KCNK12, INPP5B, DST, CD36, VPREB1,
CNIH1, CAND2, CTNNAL1, CDKN2C, CAT, IFT22, APH1B, RP11-949J7.8, NFYB, YPEL1, IGLV6-57, AC004381.6, HAUS4, DYNLT3, CTNND2, SLC22A15, FBXO4, FHOD3, KIF20A, CENPH, CFAP70, MNS1, NUTM2E, MPC2, CATSPER2,
PBK, ZNF718, FN3KRP, DLGAP5, EFHC1, CFAP73, MEGF9, AZGP1, TNFRSF17, PDIK1L, GGH, SSUH2, RIMS2, CBR4, RAD17, HADH, MDP1, CDC25C, KNSTRN, COL18A1, CKAP2L, SSBP2, IGFBP2, UBE2T, RP11-673C5.1,
HMMR, LZTS1, MOK, SLC35E2A, SPAG16, SDC3, ARHGAP33, SAAL1, AMZ2P1, GPD2, MXD3, HGSNAT, ERMAP, SVIP, RRM2B, ATP6V1G2, MND1, CCDC74A, KATNAL1, BLM, CES5A, SEC11A, EXOSC8, S1PR4, DERL3,
CYP39A1, CFL2, BMP3, NLRP11, LRRC31, WNK2, MNX1, RFC3, SATB2, NUP62CL, ISOC1, DISP3, CCDC171, CAB39L, VASN, WNT2B, C17orf75, S100Z, TAF9B, ANXA5, GFY, ZNF253, DNMT3B, ITGB3BP, FAT3,
TNNI1, PEG10, SLC6A16, CREB3L4, SMYD3, PMFBP1, RP5-1021I20.4, TBC1D31, FAM110C, P4HA2, PLK4, ATP5MC2, ING4, IGHV5-78, UNC13B, NUSAP1, BACH2, PLXND1, MEGF11, PDE3B, RDM1, MTRNR2L6, SETDB2, STMN1, NOL9

Set: Xenograft Tumors Vehicle Cbl0137 GSE140652 1
Study: GSE140652
